Organism: Mus musculus
Source: Enrichr library HDSigDB Mouse 2021
Set type: gene signatures collected for Huntington's disease research
Resource: https://www.hdinhd.org/

Genes (50):
- Plin5 (perilipin 5)
- Mink1 (misshapen-like kinase 1 (zebrafish))
- Zc3h18 (zinc finger CCCH-type containing 18)
- Atg9a (autophagy related 9A)
- Maged2 (MAGE family member D2)
- Tro (trophinin)
- Cycs (cytochrome c, somatic)
- Thrap3 (thyroid hormone receptor associated protein 3)
- Atp6v0a1 (ATPase, H+ transporting, lysosomal V0 subunit A1)
- Rab1a (RAB1A, member RAS oncogene family)
- Ncam1 (neural cell adhesion molecule 1)
- Camsap2 (calmodulin regulated spectrin-associated protein family, member 2)
- Aff4 (AF4/FMR2 family, member 4)
- Hspd1 (heat shock protein 1 (chaperonin))
- Arl6ip4 (ADP-ribosylation factor-like 6 interacting protein 4)
- Bin2 (bridging integrator 2)
- Scaf11 (SR-related CTD-associated factor 11)
- Akap12 (A kinase anchor protein 12)
- Ahi1 (Abelson helper integration site 1)
- Myo9a (myosin IXa)
- Eml6 (echinoderm microtubule associated protein like 6)
- Lmtk3 (lemur tyrosine kinase 3)
- Syngr3 (synaptogyrin 3)
- Capn5 (calpain 5)
- Atp8a1 (ATPase phospholipid transporting 8A1)
- Cep170 (centrosomal protein 170)
- Nipbl (NIPBL cohesin loading factor)
- Lmf2 (lipase maturation factor 2)
- Lama1 (laminin, alpha 1)
- Trip12 (thyroid hormone receptor interactor 12)
- Nemf (nuclear export mediator factor)
- Atp8b1 (ATPase, class I, type 8B, member 1)
- Copa (coatomer protein complex subunit alpha)
- Chmp1a (charged multivesicular body protein 1A)
- Prpf4b (pre-mRNA processing factor 4B)
- Tpi1 (triosephosphate isomerase 1)
- Srrt (serrate RNA effector molecule homolog (Arabidopsis))
- Mecp2 (methyl CpG binding protein 2)
- Lama4 (laminin, alpha 4)
- Col5a2 (collagen, type V, alpha 2)
- Marcks (myristoylated alanine rich protein kinase C substrate)
- Smpd3 (sphingomyelin phosphodiesterase 3, neutral)
- Rbm28 (RNA binding motif protein 28)
- Impact (impact, RWD domain protein)
- Aimp1 (aminoacyl tRNA synthetase complex-interacting multifunctional protein 1)
- Bptf (bromodomain PHD finger transcription factor)
- Hspa12a (heat shock protein family A (Hsp70) member 12A)
- Ntm (neurotrimin)
- Lmnb1 (lamin B1)
- Dido1 (death inducer-obliterator 1)

Set: Insoluble Proteins Enriched In Cortex Of 8 Wk R6/2 Mice Vs WT PMID29166617
Study: PMID:29166617
